Organism: Mus musculus
Source: Enrichr library RNAseq Automatic GEO Signatures Mouse
Set type: genes differentially expressed between conditions of a GEO RNA-seq study

Up-regulated or higher (250):
Tnfsfm13 Ccdc62 Mindy1 Prune2 Zfp11 Tram1 Hyal1 Ints9 Gm5977 Aox1 Hddc2 4930503L19Rik Dop1a C730034F03Rik Fan1 Hnrnpdl Angpt1 Gstm6 Saal1 Alkbh3 Etfbkmt Nop16 Sec11a Cntrob Rnf150
Nudt22 Polr2l Derl1 Trim11 Rxrg Atp11b Pakap N4bp2l2 Zng1 Tmem19 Echdc2 Rab40c Abhd14b Teddm1b Zfp948 Dtymk Zar1-ps Prkn Prrt1 Kmt5a Commd7 Lacc1 Fbxo2 Trbv12-2 GM20678
Usp50 Lct Emc9 Grid2 Nos1ap Dennd1b Shc3 Fam43b Txnip Sys1 4933430I17Rik Lrp10 Ankrd50 Dctn3 Isoc1 Irf5 Neu3 Duxf5 Zfp324 Rtl1 Cdkl5 Adcy2 Echdc3 Polr3k Gmcl1
Pcdhac1 Mcee Vamp3 Tmem126a Rcor2 Pkd2 Rad50 Rapgef2 Osgepl1 Kdm2b Nup54 Wdr75 Gpr157 Hapstr1 Rpl39 Nfia Rit1 Man2b1 Gm14445 Tnrc6a Ablim2 Itpr3 Prdm5 Cebpb Mpv17l
Ak8 Alms1-ps2 Dtx2 Dcn BC005537 Slc68a2 Ccdc122 Taf4b Srgap1 Gale GM15662 Nme7 Bbs12 Git2 Mblac2 Rps27l Slc66a3 Ints2 Dynlt1a Ackr1 Lmo4 Cyp27a1 Sh3bgr Hapln3 Zfp182
Nrg2 Unc13d Parvb Slc4a2 Cklf Anxa5 Ssr4 Pip5kl1 Bcl2l13 Tbl1x Inpp4b Spring1 Maml3 Rgs11 Ctss Sncg Bhlhe41 Rbm17 Ldlrad3 Naa10 Dnajc1 Slco3a1 Slc47a2 Mthfr Ppp1r11
Slc71a2 Trappc1 Mib1 Cnot4 Eda Nr3c2 Gmppa Mrps33 Rorc Gm10787 Proser1 Lnx1 Gtf2i Gm14048 Nat8 Cpt1a Tmcc3 Prrg1 Lsm10 Cmbl Gramd1a Fam228a Scn2a Chka Lrp1
Map4k5 Csmd3 Synb Gm20768 Higd2a Pou2f3 Hexd Cwf19l2 Pola2 Mblac1 Siglec1 Galnt18 Bloc1s1 Ssh2 Card19 Rassf1 Tmem140 Slc35a4 Stxbp2 Hspb1 Focad Col5a1 Dock6 Uros Kcnk3
Plcb1 Gm29666 Scx Arhgdia Ahsa2 Lsm2 Pla2g5 Glis3 Chuk S100b Adpgk Sntg1 Mettl28 Hcfc1r1 Bok Cpne1 Ccdc86 Adora3 Dnase2a Metap1d Vezt P2rx4 Efemp2 Prkci Tulp3
Lage3 Fnbp1 Bbln AW146154 Tex38 Cuedc1 Cwc25 Agrn Arhgap23 Anxa4 Ssr2 Mroh5 Ptprd Srgap2 Lcmt2 Plekhg4 L3hypdh Mrps18c Nbas Tecpr1 Kash5 Uqcr11 Washc1 Amn1 Blvrb

Down-regulated or lower (250):
Alox12b, Spop, Ndufa9, Lrrn4, R3hdm4, Gtpbp8, Cbs, Uqcrc1, Fam20b, Cpe, Ctrl, Atp6v1b2, Fads1, Far1, Kcna1, Pcdha7, Celf1, Nkx1-1, Bend6, Got2, Ctbp1, Cyb5r2, Pif1, Zfp65, Hk3,
Kat5, Mal2, Wdr6, Fam149b, Cd14, Wars1, Dnajc16, Wscd1, Sik3, Pgam1-ps2, Slc35h1, Dnm1, Pkm, Pxdc1, Usp46, Fscn2, Lpar1, Gm7008, Nelfb, St3gal2, Pnck, Ddx20, Rtl9, Creb3l1, Acbd5,
Cd82, Gm19026, Myo5a, Akr1b1, Limk1, Tomm40, Atmin, Gm3752, Nsf, Zfp300, Tmem130, Lpxn, Adamts19, Bzw2, Cotl1, Snx27, Wnt11, Phf11b, Ranbp6, Nuak2, Rnf157, Pax8, Drosha, Schip1, Bcas1,
Ak4, Ogdhl, Nol6, Snap25, Tshz2, Slc25a12, Habp4, Diaph3, Slc23a4, Mybph, Ric8b, Samd4, Rnf24, Nudt19, Adnp2, Sdha, Sf3a1, Arxes2, Apol8, Klhl1, Mug3-ps, Prr5, Atp5f1b, Uba5, Fam234b,
Rps4l, Zfp790, Rab36, Bltp2, Thap11, Cth, Pygm, Sec22c, Ddx25, Axin2, Hhex, Ccdc85a, Gnl3l, Cars1, Zfp874a, mt-Co1, Atp5f1a, Magee1, Ppip5k1, Wwp2, Rnf146, Eef1a1, Ifit3, Ndrg4, Garnl3,
Crhbp, Shisa5, Spata21, Nptx2, Ubl3, Kif27, Dok5, Prmt9, Timp4, Wdr41, Swap70, Idh3a, Prr19, Hspbp1, Letm1, Baz1a, Zbtb1, Sh3glb2, Nr4a2, Cdh24, Ercc5, Snap47, Bmp6, Npm2, Fam107a,
Cdip1, RP23-220F20.2, Smap2, Trim25, Ttc3, Prkar1b, Dnaaf2, Exph5, Ap2m1, Erc2, Lgr5, Scamp5, Narf, Maob, Slc39a9, Lrrc9, Spsb3, Slc12a2, Tspan5, Ndufv1, Gfpt2, Dus2, Extl2, Gm8281, Spred1,
Rnd3, Haus7, Mdh1b, Blcap, Cux1, Dnaaf11, Fscn1, Psd, Catspere1, Eps15, Dll4, Rnf14, C1qtnf2, Zscan20, Ap2a1, Abi3bp, Fzd1, Triobp, Tsr2, Syp, Tmem35a, Calm3, Madd, Ndrg1, Ndrg3,
Krabd3, Slc9a2, Dpp6, Pnpla8, Hmcn2, Ly6h, Phyh, Pdzd8, Dusp18, Fgf13, Csde1, Piwil2, Got1, Pnma8a, Zcchc4, Rcn2, Ildr2, Ogdh, Ggt1, Btaf1, Pamr1, Prps1, Katnal1, Ndufs2, Ppm1a,
Asb3, Mfn2, Or10ad1, Mbd3, Krt25, Piga, Apbb1, Stxbp1, Fhip2b, Hnf1b, Trim39, Klc4, Atcay, Pbx3, Ppp2cb, Gucy2c, Cyp2j12, Klhl13, Sp6, Septin3, Gls, Fam13b, Psd2, Sycp3, Rragb

Set: Lower Tdp-43 Q331K Knock-In GSE99352 1
Study: GSE99352
